# LJP006 PC3 24H-torin-1-0.12

Organism: Homo sapiens
Source: Enrichr library LINCS L1000 Chem Pert
Set type: genes differentially expressed after treatment with a drug or compound
Resource: https://clue.io/

Up-regulated or higher (101):
GSN, IGFBP7, CEACAM6, HSD17B11, ABCC3, TXNIP, NR1D2, SPINK2, CD55, MAGED1, CBLB, PTGS2, RFTN1, BHLHE41, SSBP2, MVP, ZSCAN18, SLC16A5, S100P, NET1, NOP53, MET, CYBRD1, RHOBTB3, SLC2A10,
HLA-DPA1, TNFRSF21, IGF1R, FABP4, AMOTL2, CDKN2A, VWF, LGALS8, CIRBP, VNN1, SELENOP, OLFM4, CCNG2, ABCG1, FUCA1, PXDC1, CDKN1B, RPS6KA2, ADGRG6, TGFBR2, MLPH, ATP9A, ERBB2, C1QB, SCNN1A,
PRG2, BASP1, PBXIP1, H2AC6, EGFR, RABAC1, HSPG2, DUSP4, CTSH, PLEKHA5, TCN1, TFPI2, TIMP3, ANGPT1, MEF2C, ST6GALNAC2, ADGRF5, MMP7, CLIC5, RBKS, TM4SF1, NEAT1, ADAM28, FCGBP, TPP1,
GALNT7, CCN2, ERG, TFF1, OSBPL1A, STON1, EFEMP1, PECAM1, PRUNE2, TFPI, MAFF, HBP1, LXN, SERPINE1, HLA-B, ADH1B, CYTL1, RTN2, MARCHF6, CDC50B, PIK3C2B, NR4A2, PRSS23, PDGFD, AGR2,
KRT19

Down-regulated or lower (39):
ACAT2, AHSG, AK4, ATAD2, BNIP3, CALML3, CAST, CDC25A, CDC6, CXCL11, DBI, DDIT4, DHCR7, DHRS2, EBP, EMP3, FADS1, FDFT1, GCH1, GINS1, GINS2, INSIG1, LRIG1, MAPKAPK3, MCM10,
MLLT11, MYBL2, NAA15, P4HA1, PLOD2, PPIF, PRKCB, PSMD10, RAB5IF, SCD, SLC26A2, TF, TFRC, TRIB3
